# CPC007 HT29 24H-carbazol-9-yl-p-tolyl-methanone-10.0

Organism: Homo sapiens
Source: Enrichr library LINCS L1000 Chem Pert
Set type: genes differentially expressed after treatment with a drug or compound
Resource: https://clue.io/

Up-regulated or higher (77):
- ZNF512B (zinc finger protein 512B)
- CARS2 (cysteinyl-tRNA synthetase 2, mitochondrial)
- ARL6IP4 (ARF like GTPase 6 interacting protein 4)
- KIAA0753 (KIAA0753)
- PPARD (peroxisome proliferator activated receptor delta)
- EDNRA (endothelin receptor type A)
- HCG4B (HLA complex group 4B)
- ZNF443 (zinc finger protein 443)
- LMO4 (LIM domain only 4)
- CTRB2 (chymotrypsinogen B2)
- HNRNPL (heterogeneous nuclear ribonucleoprotein L)
- FPR2 (formyl peptide receptor 2)
- ASB9 (ankyrin repeat and SOCS box containing 9)
- GPR65 (G protein-coupled receptor 65)
- HEATR1 (HEAT repeat containing 1)
- IFT74 (intraflagellar transport 74)
- FOXG1 (forkhead box G1)
- CAND1 (cullin associated and neddylation dissociated 1)
- ARHGAP15 (Rho GTPase activating protein 15)
- ASMT (acetylserotonin O-methyltransferase)
- CPSF7 (cleavage and polyadenylation specific factor 7)
- SH3BP5 (SH3 domain binding protein 5)
- KCNF1 (potassium voltage-gated channel modifier subfamily F member 1)
- VCAM1 (vascular cell adhesion molecule 1)
- HSPG2 (heparan sulfate proteoglycan 2)
- CADM4 (cell adhesion molecule 4)
- GPRASP3 (G protein-coupled receptor associated sorting protein family member 3)
- CLDN7 (claudin 7)
- RPN1 (ribophorin I)
- CDX4 (caudal type homeobox 4)
- COPZ1 (coat protein complex I subunit zeta 1)
- IFNA2 (interferon alpha 2)
- BRAP (BRCA1 associated protein)
- LDLRAP1 (low density lipoprotein receptor adaptor protein 1)
- ATAD2 (ATPase family AAA domain containing 2)
- COX5A (cytochrome c oxidase subunit 5A)
- MACROH2A1 (macroH2A.1 histone)
- CCNF (cyclin F)
- PDX1 (pancreatic and duodenal homeobox 1)
- BLOC1S1 (biogenesis of lysosomal organelles complex 1 subunit 1)
- TGFB2 (transforming growth factor beta 2)
- CDC42BPA (CDC42 binding protein kinase alpha)
- PMM2 (phosphomannomutase 2)
- DTNB (dystrobrevin beta)
- C6orf62 (chromosome 6 open reading frame 62)
- PPP2R5D (protein phosphatase 2 regulatory subunit B'delta)
- TPI1 (triosephosphate isomerase 1)
- ABCA5 (ATP binding cassette subfamily A member 5)
- CENPS (centromere protein S)
- OXCT1 (3-oxoacid CoA-transferase 1)
- ATG12 (autophagy related 12)
- SPATA6 (spermatogenesis associated 6)
- CPNE3 (copine 3)
- CCDC170 (coiled-coil domain containing 170)
- FBXO11 (F-box protein 11)
- UTP25 (UTP25 small subunit processome component)
- DOCK9 (dedicator of cytokinesis 9)
- ACTL8 (actin like 8)
- CYP2A7 (cytochrome P450 family 2 subfamily A member 7)
- ACSBG1 (acyl-CoA synthetase bubblegum family member 1)
- ABCA6 (ATP binding cassette subfamily A member 6)
- IFT81 (intraflagellar transport 81)
- GAL (galanin and GMAP prepropeptide)
- FAT2 (FAT atypical cadherin 2)
- ATRX (ATRX chromatin remodeler)
- TFDP1 (transcription factor Dp-1)
- CACNA1S (calcium voltage-gated channel subunit alpha1 S)
- HTR3A (5-hydroxytryptamine receptor 3A)
- FERMT2 (FERM domain containing kindlin 2)
- CAND2 (cullin associated and neddylation dissociated 2 (putative))
- IFNW1 (interferon omega 1)
- HADHA (hydroxyacyl-CoA dehydrogenase trifunctional multienzyme complex subunit alpha)
- NR0B2 (nuclear receptor subfamily 0 group B member 2)
- BCKDHB (branched chain keto acid dehydrogenase E1 subunit beta)
- EIF4ENIF1 (eukaryotic translation initiation factor 4E nuclear import factor 1)
- CDK17 (cyclin dependent kinase 17)
- FHL1 (four and a half LIM domains 1)

Down-regulated or lower (178):
ABCC6, ACOX3, ACTB, ACTG1, ADAR, ADARB1, ADGRE3, ALX1, AMD1, AMPD3, ANAPC5, ANKRD12, ANO10, ANPEP, APBB3, ARHGAP33, ARID5B, ARL1, ARMH3, ATF4, AUP1, AURKA, B4GALT3, BCAR3, BCL10,
BCL6, BLK, BLTP1, BSPRY, BTN2A1, C14orf93, CA4, CALCRL, CALM1, CALY, CAPRIN1, CASKIN2, CCDC15, CCKAR, CCL18, CD320, CD58, CD81, CDC16, CDH9, CDK10, CDK4, CDKN1A, CES3, CHEK1,
CHRNA4, CLDN11, CLEC4A, CLN3, CLTC, CMKLR1, CNOT4, COA1, COLGALT2, COPS7B, COPS8, CTRL, CTTN, CYP4F8, DAPK3, DCUN1D2, DEFB1, DICER1, DLGAP1, DPF2, DPM3, DUSP3, DUT, E2F4, EDNRB,
EGFR, EHBP1, ELAC1, ELAVL4, EP300, EPHA3, EPHB2, EPS8, ERC2-IT1, FERMT2, FLJ42627, FMO2, FOLH1, GABRR2, GLRA3, GNAQ, GNAS, GNAT1, GPLD1, GPR137B, GTF3A, GUCY1A2, HBB, HDAC6, HHLA1,
HSPB1, HSPH1, IGFBP1, IGFBP2, IGHM, IL17RC, IL1A, ING1, IQGAP1, IRF5, ITCH, ITGA2, ITGB3, JMJD7, KAT6A, KCND3, KCNMA1, KHDRBS1, KHDRBS2, KIF14, KLHL20, KRT14, L1CAM, L1TD1, LAGE3,
LEPR, LOC100506162, LRPAP1, LSR, MAPK13, MELK, MLF1, MTCL1, MYDGF, MYL9, NMT1, NNT, NPBWR2, NPHP4, NPR2, NPR3, NR2F6, PDIA6, PIP4K2B, PLD1, PMP22, PNLIPRP2, PPFIA1, PPFIBP2, PPIA,
PTK2B, QTMAN, RARB, RBM15B, REEP5, RHOV, RLBP1, RTN3, SPAG7, ST3GAL6, STK17A, SYPL1, TM9SF3, TMCO1, TOPBP1, TP53BP1, TRAM2, TSPAN3, TXNL4B, VPS26C, WASF3, WNT6, YRDC, ZNF10, ZNF329,
ZNF586, ZWILCH, ZWINT
